Organism: Homo sapiens
Source: KnockTF
Method: differential expression after knockdown or knockout of a transcription factor or cofactor; direction is not given

Most changed genes, in the source's order (500):
EEF1A1, S100A5, PHLDA1, SEMA6C, TBX10, RPLP2, RPL19, H1-3, RPL18A, H4C3, OAZ1, RPL38, RPL39, RPL35A, STIM2, H4C16, ERRFI1, RPS6KA1, TMPRSS2, TUBA1C, RPS3, RPS25, SOX15, CARD6, RPS10,
JUND, RPL24, ANXA1, STAT4, DUSP1, FMO4, ABI3BP, SOSTDC1, TUBA1B, TXNDC11, POLR1F, H2AZ1, RPS16, LEAP2, RACK1, LINC03122, ZBTB45, GATA1, RPL27, ZKSCAN3, RPS12, COX7C, DNAJB7, ANP32B, MT2A,
CHSY3, ZNF804A, SSX7, TPT1, H2BC3, DPF3, ATP7A, TMSB10, EGF, SYNPR, RPL18, MTCH1, LDHA, HINT1, ZFP36L2, ATP10D, UBB, SELENOM, H2BW2, SNORD101, CD300LB, SETD6, TMEM132D, SETD7, LOC283914,
RPL10A, ACTB, NBEAP1, ZNF770, EGR1, SNRPG, EIF4A2, CRH, RPS11, SEC14L4, RPS5, KRTAP1-3, PIEZO2, D2HGDH, SAMD10, RPL12, NPC2, SLC25A34, CHCHD2, NDUFA1, ALKBH4, RPS2, SCTR, RPL6, UQCRQ,
COX8A, ZFP30, TFRC, KIF19, RXFP3, EEF1G, CLDN11, ZXDB, VDAC1, SNRPD3, RPL27A, FSCN3, RPS18, VIM, TBCA, MT1A, GLDN, ENO1, TMEM61, GPR119, TXN, AP2S1, EIF4A1, TSPAN8, EIF3E,
CRISP3, TCTA, TSSK3, RPS17, DOC2B, RPS19, RPL3, NDUFB8, TAF1L, DYNLT2, TFPI2, RPL35, PPP1R15A, TMEM143, GPR137C, LCE3B, COXFA4, ACTG1, CXCL8, CEBPB, ARHGEF6, APOBEC4, RPL11, SOX18, TTTY3,
PTBP1, LOC145837, RPL30, ARFGAP2, BAGE2, SNORD42A, PFN1, EPHX1, INPP4A, CCDC51, CD81, IER3, CCDC85B, RPS27A, DUSP5, NOL7, SPATA22, EIF1, CDCP2, ANXA2, AMY1C, ZNF227, PPA1, EIF4G3, NACA,
CALM2, LMX1B, SLC30A10, RPL17, TSPAN16, CISD1, RPS27, KCNA3, BASP1, COX7A2, RPL36AL, SHMT2, LOC375190, RWDD3, GGT3P, MYL6, GLO1, CDC37, COL6A1, CARS2, COX5A, FTL, ZNF648, KLHL10, ODC1,
SBSN, JTB, RPS14, ELOVL3, LASP1, TM4SF1, ATP4A, TRAM1, KIN, KRT17, RPLP1, WFIKKN1, SS18L1, TPI1, REXO2, PSMC1, EBNA1BP2, TEKT5, CHIC2, SNORA62, CAP1, SPATA21, MYC, DARS1, GSTO1,
MYH9, CNN3, AHCY, DMRTA2, KRTAP12-2, GHITM, TXNDC17, DKC1, RPS29, YWHAH, IFI30, DNAH11, TFCP2L1, ZBTB40, CYP4F8, KRT5, ALDH9A1, ZNF154, SPOCK1, PDHB, HOXC4, KIF3A, GTPBP4, GDPD2, NDUFAB1,
TASP1, PLAU, ENTPD5, CHRM4, COX6C, DDX21, DAO, LENEP, AMOT, ZNF592, IGF2BP2, VDAC3, PSMG2, ADM, IL1A, MDH1, PRNP, RPL31, SFT2D1, SLC18A3, LGALS1, MIF, LGI3, UQCRFS1, RPS13,
AGO4, SLC24A3, RPS6KA2, FLVCR2, ARHGAP26, NDUFB5, TMEM158, CP, MRFAP1, ZP4, ZNF175, HSP90AB1, IL1R1, SNHG5, RTP2, ZEB2, GLTP, GFOD2, SSTR1, PPP1CC, LOC399744, HBEGF, CAMLG, SS18L2, FA2H,
STAC3, ARAF, RPS9, ACTN1, IFT56, PSMB3, UGT1A8, GSPT1, RPL8, SUMO3, UBTD2, S100A10, PPP1R14B, DNMT1, MSN, STK11IP, CLIC1, RPS20, ITPR3, GNB1, ETFA, DEFB121, SNX9, MRPS24, VMAC,
BRI3, MDH2, PRDX1, DNAJB11, RPL5, SGMS1, IGFALS, PPP1R26, WNK3, NFKBIA, EPOR, EIF3F, NCOA4, BTG1, BCL2L1, EXOC5, RPAIN, RBM22, TUBB, EMP3, PSMB7, AARS1, CIB1, HSP90B1, KRABD5,
TSGA10IP, CIDEB, SNX31, ATP6V1G3, POLE3, SPNS3, KHDRBS1, HEXB, DCUN1D5, SH2B3, NAP1L4, XPO1, SATB1, ZNF280A, HOXD12, TCAP, COX17, TAS2R42, C2, PPP2CA, CAPN15, COX6B1, JUN, ST7-AS2, COLGALT1,
PSMA5, NDUFA12, ZFAND5, MRPL33, DYNLL1, LSM4, POLE4, NDUFS5, ARHGDIB, ETS1, TARDBP, CLIC5, PSMB6, ADAMTS8, BNIP3, PABPC1, PRDX5, ATP6V1G1, LDLR, YTHDF3, FOS, ZSWIM2, GNS, PIGY, IQUB,
FAM120A, TYMS, ATXN8OS, LMTK3, RUFY3, RPL7L1, TMEFF2, RASD2, HACD1, TMEM86A, MAT2A, HMX2, ACTR2, CDKL1, ZNF267, SLC20A1, KIF17, IL36B, NUCB1, RPS15A, PAM, RPS21, DEK, CEBPZ, PSMB1,
TEX9, SPATA6, FEZ2, BTF3, SLC16A3, ENY2, GFER, ZNF804B, H3-3A, YY2, GPR108, CPXM1, BCAP31, SPRYD4, PEA15, DDX5, EFCAB3, SEMA3G, ADAMTS16, RHEB, CYBA, RPL4, RPL15, NDUFA3, KRTAP6-2,
DAND5, ILF2, ARPC3, STAG3, SEC61B, ANXA5, SERTAD2, MAPRE1, WSCD2, MRPL14, CNBP, RPL39L, DBH, TSSK2, RPA3, RPL26, EPN1, TNFRSF4, CTNNA1, CYLC2, DUSP19, PCMT1, STAG3L4, EDA2R, NDUFB7,
CTNNAL1, IL6, SLC75A1, PSMA6, SPANXA2, UCKL1, SLC25A19, SLC16A13, VTI1B, UBA52, SIGLEC9, DAD1, MRPS6, TMEM14C, NFIX, ECM2, TBL2, TAL2, CRB2, VGF, LOC440518, RPS3A, ADSL, DPY19L2, ISL2

Perturbed factor: ZEH2 (DataSet_03_286)
